Organism: Homo sapiens
Source: Harmonizome dataset Tahoe Therapeutics Tahoe 100M Perturbation Atlas
Set type: drug perturbation
Association: gene-drug perturbation associations by differential expression of gene following drug perturbation
Measurement: gene expression by RNA-seq

Increased expression (100):
- HSP90AA1 (heat shock protein 90 alpha family class A member 1)
- FTL (ferritin light chain)
- HMGA2 (high mobility group AT-hook 2)
- RPS6 (ribosomal protein S6)
- RPL35A (ribosomal protein L35a)
- INTS6 (integrator complex subunit 6)
- AREG (amphiregulin)
- EGR1 (early growth response 1)
- LOC102724023 (glutamine amidotransferase class 1 domain containing 3B)
- RPS26 (ribosomal protein S26)
- CNRIP1 (cannabinoid receptor interacting protein 1)
- RPS19 (ribosomal protein S19)
- KRR1 (KRR1 small subunit processome component)
- RPS20 (ribosomal protein S20)
- PSMA7 (proteasome 20S subunit alpha 7)
- PPDPF (pancreatic progenitor cell differentiation and proliferation factor)
- HLA-A (major histocompatibility complex, class I, A)
- UBXN4 (UBX domain protein 4)
- PFN1 (profilin 1)
- CCDC88A (coiled-coil and HOOK domain protein 88A)
- RPS27 (ribosomal protein S27)
- HMGA1 (high mobility group AT-hook 1)
- EPHA6 (EPH receptor A6)
- FTH1 (ferritin heavy chain 1)
- OLR1 (oxidized low density lipoprotein receptor 1)
- TTLL3 (tubulin tyrosine ligase like 3)
- TEX14 (testis expressed 14, intercellular bridge forming factor)
- GOLGB1 (golgin B1)
- B2M (beta-2-microglobulin)
- ATP5MF (ATP synthase membrane subunit f)
- HEXIM1 (HEXIM P-TEFb complex subunit 1)
- WWOX (WW domain containing oxidoreductase)
- NDRG1 (N-myc downstream regulated 1)
- TIMP2 (TIMP metallopeptidase inhibitor 2)
- HSPD1 (heat shock protein family D (Hsp60) member 1)
- RPL21 (ribosomal protein L21)
- RAB7A (RAB7A, member RAS oncogene family)
- FOSB (FosB proto-oncogene, AP-1 transcription factor subunit)
- MEF2D (myocyte enhancer factor 2D)
- MT2A (metallothionein 2A)
- DVL3 (dishevelled segment polarity protein 3)
- CSMD1 (CUB and Sushi multiple domains 1)
- ATP5F1B (ATP synthase F1 subunit beta)
- RPLP0 (ribosomal protein lateral stalk subunit P0)
- FBXL7 (F-box and leucine rich repeat protein 7)
- CDK2AP2 (cyclin dependent kinase 2 associated protein 2)
- PPIG (peptidylprolyl isomerase G)
- SYNE2 (spectrin repeat containing nuclear envelope protein 2)
- FADS2 (fatty acid desaturase 2)
- MAGEA4 (MAGE family member A4)
- MGRN1 (mahogunin ring finger 1)
- KDM6B (lysine demethylase 6B)
- FOXM1 (forkhead box M1)
- TTC27 (tetratricopeptide repeat domain 27)
- LRMDA (leucine rich melanocyte differentiation associated)
- ATP5F1E (ATP synthase F1 subunit epsilon)
- RPL9 (ribosomal protein L9)
- ANK2 (ankyrin 2)
- MBD6 (methyl-CpG binding domain protein 6)
- DNAJC8 (DnaJ heat shock protein family (Hsp40) member C8)
- TGFB1 (transforming growth factor beta 1)
- DDIT3 (DNA damage inducible transcript 3)
- SMIM44 (small integral membrane protein 44)
- C1S (complement C1s)
- RSRC2 (arginine and serine rich coiled-coil 2)
- RIMS2 (regulating synaptic membrane exocytosis 2)
- ZC3H12B (zinc finger CCCH-type containing 12B)
- NUCB2 (nucleobindin 2)
- RPL13A (ribosomal protein L13a)
- MED26 (mediator complex subunit 26)
- RPS4X (ribosomal protein S4 X-linked)
- NRXN3 (neurexin 3)
- PGGHG (protein-glucosylgalactosylhydroxylysine glucosidase)
- MYBL2 (MYB proto-oncogene like 2)
- MRPS6 (mitochondrial ribosomal protein S6)
- MYO10 (myosin X)
- NQO1 (NAD(P)H quinone dehydrogenase 1)
- PPP1R15A (protein phosphatase 1 regulatory subunit 15A)
- BAG6 (BAG cochaperone 6)
- SF3A1 (splicing factor 3a subunit 1)
- PSMB6 (proteasome 20S subunit beta 6)
- SLC25A3 (solute carrier family 25 member 3)
- ID1 (inhibitor of DNA binding 1)
- SLC9A1 (solute carrier family 9 member A1)
- RETREG2 (reticulophagy regulator family member 2)
- CSGALNACT2 (chondroitin sulfate N-acetylgalactosaminyltransferase 2)
- HOMER1 (homer scaffold protein 1)
- AKT1S1 (AKT1 substrate 1)
- ID3 (inhibitor of DNA binding 3)
- KDM5A (lysine demethylase 5A)
- GATAD2A (GATA zinc finger domain containing 2A)
- CCT3 (chaperonin containing TCP1 subunit 3)
- CYB5R3 (cytochrome b5 reductase 3)
- ZFAND5 (zinc finger AN1-type containing 5)
- PIK3R3 (phosphoinositide-3-kinase regulatory subunit 3)
- REV3L (REV3 like, DNA directed polymerase zeta catalytic subunit)
- ID2 (inhibitor of DNA binding 2)
- RPSA (ribosomal protein SA)
- MAP3K13 (mitogen-activated protein kinase kinase kinase 13)
- EIF2S2 (eukaryotic translation initiation factor 2 subunit beta)

Decreased expression (100):
VIM, GAPDH, RPS27A, HSP90AB1, MMP12, UBC, NPM1, PTMA, AHNAK, NAP1L1, HSP90B1, ALDH1A1, SMURF2, TMSB10, ENO1, ANXA1, STARD4, NLGN1, HNRNPA2B1, KDM3A, SERPINB2, SLC2A3, CELF2, PUM2, PTGES3,
ASPH, MYL12B, CALM2, ACTG1, RPL23, SCD, DCBLD2, DST, ITGB1, CTNNA1, EIF4A2, ARL6IP1, XPO1, USP34, TOP2A, RERE, NCAPD2, EGLN1, BIRC6, UAP1, MED13L, CSNK1A1, LRPPRC, HSPA5, CLDN1,
SLC38A2, PCDH7, ADGRG6, TMEM41B, MYL6, MARCHF6, BIRC2, ERRFI1, ZNF217, JMJD1C, PRKDC, ZNF804A, RPS3, ECT2, RAB1A, RPL26, VMP1, NF1, YBX1, ZNF292, TXNRD1, DYNC1H1, H1-0, CCT5, MDM2,
CEP192, SMARCC1, TMEM123, HNRNPU, RHOA, ZFAND3, TNPO1, SPDYA, CKAP5, SRGAP1, MYL12A, CRIM1, LMO7, IL6ST, NARS1, HSPA4, AP3B1, TFPI, NEK7, IPO7, SEMA3A, RAD21, RBM39, MARS1, DNAJC5

Set: Ixazomib_A-427
Ixazomib perturbation in A-427 cell line (Tahoe Therapeutics)
